Organism: Homo sapiens
Source: Harmonizome dataset CM4AI KOLF21J CRISPRi Gene Perturbation Atlas
Set type: gene perturbation
Association: gene-gene perturbation associations by differential expression of gene A following perturbation of gene B
Measurement: gene expression by RNA-seq

Increased expression (206):
KCNE4, IFIT1B, DNAJC5G, PRSS33, RAPSN, SLC16A6, BTNL9, CXCR4, CCR9, MMP3, CCNB3, CBX8, MUSTN1, CAGE1, MRC1, LGALS2, KYNU, NWD1, PRDM1, USP3, STAB1, AMIGO1, SPINK7, SERPINA10, KLHL35,
SCN2B, ADGRE1, ROBO4, GJA3, ZSCAN5B, FAM167A, CD6, NAPSA, MAGEA4, GRXCR2, TAS2R13, PLK4, DLX4, GSTT2, CD151, GCKR, FAM221B, ANKRD34A, GIMAP8, SLC30A2, OLFM4, BIRC7, LYVE1, SLC25A45, MYO1A,
CDK5RAP3, USH1G, ASB5, GC, MYL10, REP15, DYNLRB2, C15orf62, HTR3E, GDF6, KRT80, AVPR1B, SPAAR, GLYATL1B, UBE2L5, GARIN4, FAM237B, PPP1R2B, NECTIN4, PTH1R, FGFBP2, CLDN22, TLE6, PCDHA3, RAB44,
LIPF, ST6GALNAC1, RLBP1, OR2A25, CYP26C1, MAGEB3, TEX101, CREB3L3, MYH13, GDF10, OVOL3, IDO2, CD79A, FCER2, ACMSD, FAM237A, MAS1, CST1, PDCD1, PRSS55, MAPK11, TBC1D23, ITLN2, FBXO47, LPAR5,
SUN3, ITGAM, SLITRK6, FGR, TCF21, FBXO40, P2RX1, GABRB1, NLRC3, HCRT, PLSCR5, DGCR6, APOC2, RANBP3L, ZNF80, P2RX2, POF1B, SMIM22, MAGEA9B, ZGLP1, DEFB123, OR6B1, ABRA, GBX1, STRC,
BHLHA15, RBP3, GRM5, FGF7, GOLGA8J, CALM3, NLRP4, TSPAN19, HMGB4, VTCN1, GPBAR1, CYP2C19, IL10RA, CTSF, AKR7A3, LY6G5C, A1CF, TGM6, NKPD1, CDCP2, LPO, CORO2A, CERS3, MID2, GOLGA6L10,
MBNL2, SERPING1, KIF7, PNPO, URB1, ANKFY1, C2CD2, ARHGAP1, STUB1, RAB20, RANBP3, CLK1, CD48, WFDC13, CCDC200, GRIPAP1, ILDR2, ZBTB8A, GAL3ST3, ZNF853, PAXBP1, TRAFD1, INO80D, PEX5L, ST8SIA3,
NCKAP5L, H2AC25, UNKL, PNPLA7, PLCG1, BIN1, SPPL2B, RECQL, PLRG1, USP6NL, TLCD4, DNPEP, FLT3LG, DDA1, FCHSD1, TMEM97, C17orf100, TMEM253, CHODL, AP4B1, PDLIM1, NUP188, UBAP2, CCNYL1, LURAP1,
ANKRD13A, HTR1D, AKAP17A, PARP6, KHDC1, PPEF1

Decreased expression (126):
- ZNF624 (zinc finger protein 624)
- RCAN1 (regulator of calcineurin 1)
- C1orf87 (chromosome 1 open reading frame 87)
- ZFP3 (ZFP3 zinc finger protein)
- UQCRHL (ubiquinol-cytochrome c reductase hinge protein like)
- ZHX2 (zinc fingers and homeoboxes 2)
- EPHA8 (EPH receptor A8)
- CEP83 (centrosomal protein 83)
- GALNT17 (polypeptide N-acetylgalactosaminyltransferase 17)
- ACSS1 (acyl-CoA synthetase short chain family member 1)
- ATP5MGL (ATP synthase membrane subunit g like)
- PCDH9 (protocadherin 9)
- RPH3A (rabphilin 3A)
- ZNF286A (zinc finger protein 286A)
- SYTL4 (synaptotagmin like 4)
- GPR26 (G protein-coupled receptor 26)
- ARGFX (arginine-fifty homeobox)
- OAS3 (2'-5'-oligoadenylate synthetase 3)
- ZC3H11C (zinc finger CCCH-type containing 11C)
- CD8B (CD8 subunit beta)
- ARMC12 (armadillo repeat containing 12)
- PADI4 (peptidyl arginine deiminase 4)
- SPDYE2B (speedy/RINGO cell cycle regulator family member E2B)
- ASMT (acetylserotonin O-methyltransferase)
- C11orf87 (chromosome 11 open reading frame 87)
- KCNMB1 (potassium calcium-activated channel subfamily M regulatory beta subunit 1)
- ETV4 (ETS variant transcription factor 4)
- SH2D6 (SH2 domain containing 6)
- CHRNB4 (cholinergic receptor nicotinic beta 4 subunit)
- CD160 (CD160 molecule)
- NOTO (notochord homeobox)
- NPB (neuropeptide B)
- NRROS (negative regulator of reactive oxygen species)
- KIF12 (kinesin family member 12)
- TALDO1 (transaldolase 1)
- ABCA10 (ATP binding cassette subfamily A member 10)
- KCND1 (potassium voltage-gated channel subfamily D member 1)
- CCN5 (cellular communication network factor 5)
- CCDC198 (coiled-coil domain containing 198)
- MZB1 (marginal zone B and B1 cell specific protein)
- HUS1B (HUS1 checkpoint clamp component B)
- EMILIN1 (elastin microfibril interfacer 1)
- FBXO46 (F-box protein 46)
- MARCHF10 (membrane associated ring-CH-type finger 10)
- EPHA10 (EPH receptor A10)
- BEAN1 (brain expressed associated with NEDD4 1)
- GBA1 (glucosylceramidase beta 1)
- COL9A2 (collagen type IX alpha 2 chain)
- FLACC1 (flagellum associated containing coiled-coil domains 1)
- CNR2 (cannabinoid receptor 2)
- ACP3 (acid phosphatase 3)
- GNGT2 (G protein subunit gamma transducin 2)
- MFSD6L (major facilitator superfamily domain containing 6 like)
- NACA2 (nascent polypeptide associated complex subunit alpha 2)
- FMO3 (flavin containing dimethylaniline monoxygenase 3)
- OR56A1 (olfactory receptor family 56 subfamily A member 1)
- BTNL8 (butyrophilin like 8)
- ZNF587 (zinc finger protein 587)
- VPS9D1 (VPS9 domain containing 1)
- ADM2 (adrenomedullin 2)
- ZGPAT (zinc finger CCCH-type and G-patch domain containing)
- RGS16 (regulator of G protein signaling 16)
- RANBP1 (RAN binding protein 1)
- IGSF21 (immunoglobin superfamily member 21)
- DET1 (DET1 partner of COP1 E3 ubiquitin ligase)
- FOXP1 (forkhead box P1)
- SBNO2 (strawberry notch homolog 2)
- NCS1 (neuronal calcium sensor 1)
- ADORA1 (adenosine A1 receptor)
- ZNF469 (zinc finger protein 469)
- ZNF497 (zinc finger protein 497)
- POLR3F (RNA polymerase III subunit F)
- EIF3K (eukaryotic translation initiation factor 3 subunit K)
- TFF3 (trefoil factor 3)
- ZNF804A (zinc finger protein 804A)
- CA3 (carbonic anhydrase 3)
- ZNF540 (zinc finger protein 540)
- SENP3 (SUMO specific peptidase 3)
- BANK1 (B cell scaffold protein with ankyrin repeats 1)
- LIMK2 (LIM domain kinase 2)
- NUDT10 (nudix hydrolase 10)
- TATDN1 (TatD DNase domain containing 1)
- MRPS35 (mitochondrial ribosomal protein S35)
- TTC39C (tetratricopeptide repeat domain 39C)
- NQO1 (NAD(P)H quinone dehydrogenase 1)
- PALM3 (paralemmin 3)
- TECTA (tectorin alpha)
- CLC (Charcot-Leyden crystal galectin)
- DPF2 (double PHD fingers 2)
- CDHR2 (cadherin related family member 2)
- BTBD18 (BTB domain containing 18)
- PTPRB (protein tyrosine phosphatase receptor type B)
- ABCA2 (ATP binding cassette subfamily A member 2)
- FBXO45 (F-box protein 45)
- ERH (ERH mRNA splicing and mitosis factor)
- NUCB1 (nucleobindin 1)
- MCRS1 (microspherule protein 1)
- TPK1 (thiamin pyrophosphokinase 1)
- MALSU1 (mitochondrial assembly of ribosomal large subunit 1)
- GPR135 (G protein-coupled receptor 135)
- GPC5 (glypican 5)
- NDUFAF2 (NADH:ubiquinone oxidoreductase complex assembly factor 2)
- C5orf24 (chromosome 5 open reading frame 24)
- TMEM231 (transmembrane protein 231)
- HBEGF (heparin binding EGF like growth factor)
- ATP2B2 (ATPase plasma membrane Ca2+ transporting 2)
- COX14 (cytochrome c oxidase assembly factor COX14)
- B4GAT1 (beta-1,4-glucuronyltransferase 1)
- MTHFD1L (methylenetetrahydrofolate dehydrogenase (NADP+ dependent) 1 like)
- TMEM269 (transmembrane protein 269)
- RADIL (Rap associating with DIL domain)
- STOML2 (stomatin like 2)
- MAP2K4 (mitogen-activated protein kinase kinase 4)
- AGAP6 (ArfGAP with GTPase domain, ankyrin repeat and PH domain 6)
- BCAS3 (BCAS3 microtubule associated cell migration factor)
- AURKAIP1 (aurora kinase A interacting protein 1)
- TMEM260 (transmembrane protein 260)
- CAMK2B (calcium/calmodulin dependent protein kinase II beta)
- NSG2 (neuronal vesicle trafficking associated 2)
- TESK1 (testis associated actin remodelling kinase 1)
- ZC3H12A (zinc finger CCCH-type containing 12A)
- PFDN4 (prefoldin subunit 4)
- CHUK (component of inhibitor of nuclear factor kappa B kinase complex)
- NPRL3 (NPR3 like, GATOR1 complex subunit)
- HSD17B6 (hydroxysteroid 17-beta dehydrogenase 6)
- IER3 (immediate early response 3)

Set: MPZL2
myelin protein zero-like 2. Thymus development depends on a complex series of interactions between thymocytes and the stromal component of the organ. Epithelial V-like antigen (EVA) is expressed in thymus epithelium and strongly downregulated by thymocyte developmental progression. This gene is expressed in the thymus and in several epithelial structures early in embryogenesis. It is highly homologous to the myelin protein zero and, in thymus-derived epithelial cell lines, is poorly soluble in nonionic detergents, strongly suggesting an association to the cytoskeleton. Its capacity to mediate cell adhesion through a homophilic interaction and its selective regulation by T cell maturation might imply the participation of EVA in the earliest phases of thymus organogenesis. The protein bears a characteristic V-type domain and two potential N-glycosylation sites in the extracellular domain; a putative serine phosphorylation site for casein kinase 2 is also present in the cytoplasmic tail. Two transcript variants encoding the same protein have been found for this gene. [provided by RefSeq, Jul 2008] (NCBI Entrez Gene Database, 10205)
